Organism: Homo sapiens
Source: Enrichr library LINCS L1000 Chem Pert
Set type: genes differentially expressed after treatment with a drug or compound
Resource: https://clue.io/

Up-regulated or higher (62):
EPPK1, DSG2, CLCN7, SLC27A3, ERLIN1, NAXD, CHMP2B, DLGAP4, CYP2A7, CDK2, COL1A1, NOTCH1, DNAJC9, SYK, ABCE1, ADH5, CA12, CIZ1, CDC25B, CLTA, MSH6, AFM, JUN, SORBS3, BATF,
NMT1, F11R, CHRND, GPR12, COPS8, CDHR1, GULP1, GABRA4, ART3, SPP1, ARHGAP28, CACYBP, CDS2, ZXDB, EP400, NIPSNAP1, PCGF2, GHR, GGT1, CRISP1, CFAP45, ABL1, CPNE1, FAIM, ABHD5,
DLGAP1, EPRS1, CLPX, GNB5, CHRDL1, GMNN, STX1A, ITPR1, C5, IGFBP1, CBFA2T2, CDC20

Down-regulated or lower (7):
ZNHIT2, ZYX, ZSCAN16, ZZEF1, ARMH3, ZNF783, ZSCAN12

Gene set: CPC006 VCAP 6H-promazine hydrochloride-10.0
